Organism: Homo sapiens
Source: Harmonizome dataset LINCS L1000 CMAP Chemical Perturbation Consensus Signatures
Set type: small molecule perturbation
Association: gene-small molecule associations by differential expression of gene following small molecule perturbation
Measurement: gene expression by L1000 assay

Increased expression (1):
CASP10

Gene list: amprenavir
